Organism: Homo sapiens
Source: Enrichr library LINCS L1000 Chem Pert
Set type: genes differentially expressed after treatment with a drug or compound
Resource: https://clue.io/

Up-regulated or higher (78):
RSU1 APOE TBC1D31 CRTC3 FBXO9 CYP3A43 NR1H2 FRS2 DST DNAJB2 ELP4 PLEKHH3 ABHD5 RBCK1 CCL17 CCNA2 IDH3A PPIG PLXNA1 ALOX5AP IL12A GNAI2 EP300 DPT MISP
CHCHD7 HERC5 CHIC2 NR3C1 STK10 ATP6V0E1 CTTN RPL18 LSM14A CNPPD1 RGS5 SPDEF GJD2 HSPH1 GABPB1 CALCRL NOX1 POU4F2 DCAF6 DPY19L4 ARPC2 CTF1 TALDO1 IFNGR1 IDS
NFIB P2RY14 ESM1 TRIM13 P2RY2 PEBP1 CRY2 ADM RASA1 DHRS12 HTR5A ATP2B1 HEMK1 NUBP2 CACNB1 KAZALD1 CCL19 ADAP1 DLD THRA FZD9 MELK TANC2 CASKIN2 WFDC8
CLASP2 GRM4 DNAJC16

Down-regulated or lower (71):
CDC40 EIF4E2 SLC5A6 XBP1 CARMIL1 MOG CTAGE1 MBD3 C11orf71 CDKN2D YJU2 CEP135 AQP1 CHD7 GPR137 TSKU HSF1 DENND6B CCR1 PRCP PTPRK RPN1 LRRC15 URI1 RGS2
KCTD12 GRM2 BLZF1 LHCGR CTTN P2RY13 PRPF18 CCDC59 KCNJ13 NPRL3 CFLAR TGFB1 AKT1 HGF BZW1 KLF3-AS1 CLDN7 LDAH MPP3 AASS DPP6 SYK FBXW10B NRIP3 TLR5
CEP97 LPGAT1 ARID5B TOX4 BTN2A2 NUP210 DHRS7 HTATSF1 PTPN1 ABHD2 ITGA2B SHTN1 SSBP2 INSIG1 CIRSR CYP2A6 CDC42EP2 NIPSNAP2 HLA-DMA CBFA2T2 NRIP2

Gene list: CPC006 HA1E 24H-simvastatin-10.0
